# SA-1457797

Organism: Homo sapiens
Source: Enrichr library LINCS L1000 Chem Pert Consensus Sigs
Set type: genes differentially expressed after treatment with a drug or compound
Resource: https://maayanlab.cloud/sigcom-lincs/#/Download

Up-regulated or higher (247):
ACSL1, ACTN4, ADA2, ADAMTS5, ADARB1, ADH1B, AKR1C1, AKR1C2, AKR1C3, AKT1, ALDH1A3, AOC3, AP2M1, AQP3, ARRB2, ASCL1, ATAD2, ATP2A3, ATP6AP1, ATP8B4, AUTS2, AZGP1, BCLAF1, BHMT2, BIRC5,
BMI1, BRD8, BUB1, C1QA, CA12, CALR, CAMK2N1, CASP2, CAV2, CCN2, CCNA2, CCP110, CD27, CDC25B, CDCA3, CDCA8, CDK2AP1, CERS2, CFTR, CHPT1, CIT, CITED2, CKAP2, CKAP5, CLDN1,
CLPTM1, CNNM3, CNOT3, COL15A1, CPA3, CPE, CREB3L2, CRK, CRYAB, CSK, CTPS1, CXCL1, CXCL9, CYB5R3, CYP1B1, DAB2, DHCR24, DLST, DNAJB6, DRAM1, DSG3, DST, ECT2, EIF5A, EIF5B,
ELANE, ELP1, ENPP2, ENTPD6, EPB41L3, ESPL1, ESYT1, ETHE1, FCER1A, FKBP5, FLNA, FNBP1, FOXM1, FUS, GAB2, GNE, GPSM2, GPX3, GSE1, GTPBP4, HACD1, HOXB6, HSPB8, IDH3A, IFRD2,
IGFBP2, IGFBP5, IL13RA2, IRAK1, JAK1, KANK1, KAZN, KCNN4, KDELR1, KIF15, KIF20A, KIF23, KIT, KLHL21, KLK10, KRT14, KRT17, LAMP3, LIG1, LSM5, LSS, LUC7L3, MACF1, MAMLD1, MAP3K4,
MAP3K5, MAP7, MARCKS, MAZ, MCCC1, MCM10, MCM3, MET, MFAP5, MGP, MMP10, MMP12, MMP3, MPO, MRPL12, MSH6, MSMB, MUC1, MYBL2, MYO1B, NAPA, NAV2, NCAPG2, NCAPH, NCK2,
NCOR2, NEBL, NEIL3, NF2, NFIB, NOX1, NPTXR, NR2F1, NSMF, P3H2, PARP2, PBK, PCSK1, PHKG2, PIEZO1, PITPNA, PITRM1, PLK1, PNMA8A, PPL, PPP1R3C, PPP5C, PRC1, PRDX2, PRMT1,
PRPF8, PRTN3, PTGES, PYGB, RACGAP1, RAD23B, RGCC, RHOBTB3, RIMS3, RNF167, RRS1, RUNX1, SAE1, SASH1, SCEL, SCGN, SELENOP, SERPINB5, SERPING1, SFTPB, SFTPD, SLC27A2, SLC38A1, SLC4A2, SLC7A5,
SMARCD2, SNRNP200, SOSTDC1, SOWAHC, SPOCK1, SPON1, SPR, SRC, SRM, SRSF1, STMN2, STX1A, SUPT16H, SVIL, SYBU, SYNJ2, SYT1, TAF15, TARP, TBC1D8, TENT5A, TEX2, TFF1, TGFB1, TIMELESS,
TKT, TLK2, TMED9, TMPRSS2, TOX3, TPSAB1, TPSB2, TRIM14, TRIM2, TRIM28, TRIM29, TRIP13, TSPAN6, TSPYL5, UBE2G2, UBE2S, UNC119B, USP7, VWF, ZNF318, ZNF395, ZYX

Down-regulated or lower (245):
DLX5, STYXL1, COCH, LAT2, NDUFB7, SRGN, LDB2, PAK1IP1, SERPINB9, PRAME, PLBD1, COL9A3, SCGB2A2, SERPINA1, LCN2, CDKN1C, SRPX, PMEL, LMO2, SLC7A7, SLC2A3, OAT, TSPAN13, CDC20, PDLIM5,
GUCY1A1, ABHD3, COA3, PTPRE, HSD17B12, IFIT2, SCAND1, ATF3, TNFSF4, IQGAP2, RBP1, HMOX1, LAMTOR3, SGK1, MARCKSL1, SH3BGRL, RPL36, IFI44L, FXYD3, ATP6V1D, MN1, ICAM2, PLAT, RLF, MEIS2,
TRAPPC4, THYN1, NT5E, ZNF518A, VEGFC, CRABP1, PDGFRL, MME, HHEX, VIM, BCHE, CTSK, ANO1, CYBRD1, F2RL1, DDIT4, TIMM8B, RAMP1, FCGBP, ADH5, TYRP1, MAGEA12, FEZ1, MT1G, ACOT13,
THBS2, DUSP5, LRRC15, EPHA3, SCG5, MPPED2, HAL, ZFP36L1, GPX7, ZSCAN18, BET1, CDK7, TAC1, LDOC1, DKK4, SNAP23, AP3S1, GPM6B, MT1H, BCL2A1, RAB38, PRKD3, GADD45A, DUSP6, MDK,
HOMER1, HEXB, MMP11, CDK17, MT1HL1, IFI27, IRF7, CDKN2A, PLK2, PLEKHA5, DACT1, NDUFB11, FTH1, MCTP1, CD83, UQCRQ, ZNF93, ZNF43, PBLD, RPS25, KCNAB1, P4HA1, RGS10, IER2, UXT,
MT1M, MAGEA6, SPRY1, ARMCX5, CAPN3, PSMB3, NDUFA3, COLEC12, CYP4B1, MAGT1, LPAR1, MAGEA3, GSTZ1, IRF9, SALL1, PJA1, ZBTB10, WBP1L, KDM5D, RAB8B, GNG11, SPON2, CHST15, EVI2A, IGF2BP3,
GSTM3, RPS4Y1, ITM2A, MNAT1, KLF2, LAMP5, ATP1A2, MCUR1, HEY1, ALB, SAT1, GPR137B, SFRP4, IL6ST, SOX17, CXCL8, HLA-DMB, MT1E, GABARAPL2, TTN, GULP1, PELI2, G0S2, CYP2E1, SCGB2A1,
NDUFB1, HMG20B, FEM1C, C9, NOP10, CLINT1, MT1F, ZNF586, ISG20, ASPN, ZNF91, DUSP4, ARMCX6, CRIP1, LEF1, UBL5, NID2, SMYD3, ICAM1, NEU1, HERPUD1, IER5, UQCR11, TIMM22, CTH,
LRRC17, TFPI, ZNF14, MRPS16, PLP1, ARMCX3, SLC4A4, ZNF562, MT2A, ISG15, CLIC5, PEG3, NAMPT, VTCN1, LDHB, CLIC1, MFSD12, REEP5, DNAJB1, FGL2, ATP5MG, DCT, GSPT2, ATOX1, LYN,
HMGN3, QPCT, CRIP2, NRGN, SLC25A14, PENK, AK4, PHACTR1, REEP1, PLGRKT, IFI6, ID1, ID3, AKR7A2, MT1X, THAP11, AHSG, RGS1, GAD1, DNAJB2
